GSE199606_2_v_4_csf2_mouse
Mus musculus (genes given as human orthologs), Harmonizome dataset RummaGEO Gene Perturbation Signatures

wt 12h lung sex female strain c57bl/6n treated ricin time (h) 12 wild type cells vs ko 12h lung sex female strain c57bl/6n treated ricin time (h) 12 csf2ra / cells (RummaGEO, )

Study: GSE199606
Link: https://rummageo.com/term-search?q=GSE199606
Set type: gene perturbation
Association: gene-gene perturbation associations by differential expression of genes across RNA-seq samples from NCBI GEO
Measurement: gene expression by RNA-seq

Increased expression (24):
- ASIC5 (acid sensing ion channel subunit family member 5)
- ASIP (agouti signaling protein)
- CNGA4 (cyclic nucleotide gated channel subunit alpha 4)
- COL4A5 (collagen type IV alpha 5 chain)
- CXCL12 (C-X-C motif chemokine ligand 12)
- DUSP14 (dual specificity phosphatase 14)
- EDN3 (endothelin 3)
- GRB14 (growth factor receptor bound protein 14)
- GRHL1 (grainyhead like transcription factor 1)
- IGSF10 (immunoglobulin superfamily member 10)
- KLK8 (kallikrein related peptidase 8)
- NDNF (neuron derived neurotrophic factor)
- NREP (neuronal regeneration related protein)
- PARD6B (par-6 family cell polarity regulator beta)
- PDGFRL (platelet derived growth factor receptor like)
- PHEX (phosphate regulating endopeptidase X-linked)
- PLPPR5 (phospholipid phosphatase related 5)
- PRKAG3 (protein kinase AMP-activated non-catalytic subunit gamma 3)
- RNASE12 (ribonuclease A family member 12 (inactive))
- SEMA3A (semaphorin 3A)
- SLC25A1 (solute carrier family 25 member 1)
- SPATA22 (spermatogenesis associated 22)
- SPRY1 (sprouty RTK signaling antagonist 1)
- ZRANB3 (zinc finger RANBP2-type containing 3)

Decreased expression (96):
- OLFM1 (olfactomedin 1)
- PROZ (protein Z, vitamin K dependent plasma glycoprotein)
- HDC (histidine decarboxylase)
- MXD1 (MAX dimerization protein 1)
- DMXL2 (Dmx like 2)
- ITGAX (integrin subunit alpha X)
- RTN4RL2 (reticulon 4 receptor like 2)
- SLC11A1 (solute carrier family 11 member 1)
- CLDN1 (claudin 1)
- SEMA4A (semaphorin 4A)
- RELT (RELT TNF receptor)
- HTR2C (5-hydroxytryptamine receptor 2C)
- FTH1 (ferritin heavy chain 1)
- TNFSF14 (TNF superfamily member 14)
- RRBP1 (ribosome binding protein 1)
- CGN (cingulin)
- UGGT1 (UDP-glucose glycoprotein glucosyltransferase 1)
- CCL17 (C-C motif chemokine ligand 17)
- GPR146 (G protein-coupled receptor 146)
- RBM24 (RNA binding motif protein 24)
- MYO1F (myosin IF)
- IL36G (interleukin 36 gamma)
- ALDH1A3 (aldehyde dehydrogenase 1 family member A3)
- CXCR2 (C-X-C motif chemokine receptor 2)
- FGA (fibrinogen alpha chain)
- GZMH (granzyme H)
- SPHK1 (sphingosine kinase 1)
- IL1R2 (interleukin 1 receptor type 2)
- PTGES (prostaglandin E synthase)
- VDR (vitamin D receptor)
- CD300LF (CD300 molecule like family member f)
- RASGRP4 (RAS guanyl releasing protein 4)
- TBXAS1 (thromboxane A synthase 1)
- FGR (FGR proto-oncogene, Src family tyrosine kinase)
- ALPL (alkaline phosphatase, biomineralization associated)
- CAMKK1 (calcium/calmodulin dependent protein kinase kinase 1)
- SEC61A1 (SEC61 translocon subunit alpha 1)
- LFNG (LFNG O-fucosylpeptide 3-beta-N-acetylglucosaminyltransferase)
- RAB44 (RAB44, member RAS oncogene family)
- TIFAB (TIFA inhibitor)
- FST (follistatin)
- TGFBI (transforming growth factor beta induced)
- CHLSN (cholesin)
- PIK3R6 (phosphoinositide-3-kinase regulatory subunit 6)
- TINAGL1 (tubulointerstitial nephritis antigen like 1)
- TGM2 (transglutaminase 2)
- C5AR1 (complement C5a receptor 1)
- SRPRA (SRP receptor subunit alpha)
- KLHDC4 (kelch domain containing 4)
- GSR (glutathione-disulfide reductase)
- TMEM254 (transmembrane protein 254)
- ACVR1B (activin A receptor type 1B)
- BPIFA3 (BPI fold containing family A member 3)
- COX17 (cytochrome c oxidase copper chaperone COX17)
- ITGAM (integrin subunit alpha M)
- CD33 (CD33 molecule)
- TMEM154 (transmembrane protein 154)
- VAX2 (ventral anterior homeobox 2)
- CSF3R (colony stimulating factor 3 receptor)
- TRAM1L1 (translocation associated membrane protein 1 like 1)
- GPR35 (G protein-coupled receptor 35)
- MMP9 (matrix metallopeptidase 9)
- ECI2 (enoyl-CoA delta isomerase 2)
- C5AR2 (complement C5a receptor 2)
- PILRA (paired immunoglobin like type 2 receptor alpha)
- FLOT1 (flotillin 1)
- RARA (retinoic acid receptor alpha)
- KRT28 (keratin 28)
- MMP19 (matrix metallopeptidase 19)
- RAB5C (RAB5C, member RAS oncogene family)
- IGSF6 (immunoglobulin superfamily member 6)
- CCR1 (C-C motif chemokine receptor 1)
- SOD2 (superoxide dismutase 2)
- TUNAR (transmembrane neural differentiation associated intracellular calcium regulator)
- APOBR (apolipoprotein B receptor)
- ST3GAL4 (ST3 beta-galactoside alpha-2,3-sialyltransferase 4)
- CP (ceruloplasmin)
- NFAM1 (NFAT activating protein with ITAM motif 1)
- ATP6V0A1 (ATPase H+ transporting V0 subunit a1)
- FES (FES proto-oncogene, tyrosine kinase)
- PIM1 (Pim-1 proto-oncogene, serine/threonine kinase)
- MPG (N-methylpurine DNA glycosylase)
- ADORA2B (adenosine A2b receptor)
- PPP1R3D (protein phosphatase 1 regulatory subunit 3D)
- OLR1 (oxidized low density lipoprotein receptor 1)
- FGG (fibrinogen gamma chain)
- PGF (placental growth factor)
- GTF2E2 (general transcription factor IIE subunit 2)
- NAAA (N-acylethanolamine acid amidase)
- MARCKS (myristoylated alanine rich protein kinase C substrate)
- MMP25 (matrix metallopeptidase 25)
- F10 (coagulation factor X)
- RTL1 (retrotransposon Gag like 1)
- LRRC25 (leucine rich repeat containing 25)
- CASS4 (Cas scaffold protein family member 4)
- SLC39A7 (solute carrier family 39 member 7)
